# DC-45-A2

Organism: Homo sapiens
Source: Enrichr library LINCS L1000 Chem Pert Consensus Sigs
Set type: genes differentially expressed after treatment with a drug or compound
Resource: https://maayanlab.cloud/sigcom-lincs/#/Download

Up-regulated or higher (248):
KANK1 UBR7 CDC25A DYNC1LI2 CORO1A MID1 RNASE3 NUP62 ZWINT RRM1 ETS2 PARM1 AK1 CCR2 POLR2L CALD1 ANXA3 GYS1 LIMCH1 UBE2V2 ACTC1 DEGS1 NXN OPHN1 TRA2A
JMJD6 IFI44L DDX42 EXOC5 CXCL12 CDR2L GJA1 CAV2 PCNA GLTP CD69 ZBTB38 LAPTM4B FERMT1 KRT81 ADIRF TRIAP1 SPRR1A CST7 TRIM22 MXRA7 VAMP1 PRPF4 FABP5 BRD2
DOCK10 OLFML2A OXA1L ARID5B ALDH3A1 SPRR3 FABP4 ZMYND11 HNRNPK TCN1 TUBB3 KRT14 LBH CX3CR1 RPS4Y1 CH25H DCK KCNJ16 RRM2 RFC5 CXADR GSPT2 TNNC1 HOPX POLR2K
NOP16 SESN1 ARHGDIB TUBB6 MCM5 PLEKHJ1 TSPAN6 CYP4B1 SDC1 AKR1C3 FZD7 MELK PEBP1 SUV39H1 GASK1B TIMM13 ABCE1 PLS3 GLRB TRIM29 CTPS1 TP63 CCNE2 BEX1 HDGFL3
BEX3 PIGR KANK2 CXCL14 NRG1 DNAJC9 NACC2 STAT1 CITED2 GIMAP6 BCOR CAV1 HACD1 GMNN JCHAIN AOPEP F3 NKG7 PERP SPART CDK18 EIF1AY SNRPD1 CTSG OTULINL
ATP8B1 AKR1B10 CRYAB ALDH1A1 DLD CCL4 PTP4A1 PCLAF NIP7 CCND1 HMGB1 GTPBP8 CCN2 PRTN3 THBS1 ARMC1 MDFIC GADD45B CIAPIN1 STOM STAM KLHL9 PPP2R5E MSN AMOTL2
DHFR ITGA8 DUSP1 CCDC86 DEFA4 ENPP2 CXCL9 SLC4A4 CALML3 UBE2G2 PPIF EDNRB SVIL COL8A1 UNG ID1 AZU1 RGS5 RGS1 SLC17A6 AQP1 CRK IPO5 HOXD1 YIPF5
CHGB RFC3 OLFM4 SELENOP CEACAM8 HSPB8 RBM3 VIM FOSL1 PTGER4 SPRR1B CAP2 LHFPL6 ELL2 TYMS SERPINB1 MPZL2 MACF1 FEN1 PLCB3 TUBB4B CRISP3 KRT13 UBE3B MCM4
CKB CDK2AP1 IVNS1ABP FAS DTL RGCC CASP1 GBP1 KLF10 KRT5 MMP10 KRT1 MARCKS LDB3 KIF5B ZEB2 CCNA2 EPB41L3 SPRR2B CAVIN1 KRT10 MPO KRT6B WWTR1 MET
PDGFD ZDHHC11 ACTB NET1 RCAN2 TMEM47 PRUNE2 CRIM1 S100A9 POLE2 MRPS28 FGF9 TGFBR2 TUBA4A KRT16 ID2 ELANE LY6D SRF MYH10 OXTR JUN GREM1

Down-regulated or lower (244):
AACS, ACP5, ACSL1, ACSL3, AKR1A1, ALOX15B, ANKRD10, ANO3, AP3S1, APLP2, APMAP, APOB, AQP9, ARHGEF2, ASNS, ASS1, ATP2B1, ATP6V0B, ATP6V1B2, AZGP1, BCL2A1, BNIP3L, CCNG2, CD9, CDK19,
CEP57, CGA, CHI3L1, CHI3L2, CHIC2, CHST15, COBL, COL10A1, COL2A1, COL9A3, CPD, CRIP1, CRYM, CSF3R, CST3, CTH, CTSA, CYTH1, DCN, DDIT3, DDIT4, DHCR24, DHCR7, DHRS2, DLK1,
DNAJA3, DNAJB1, DNAJB9, DNAJC12, EFHD1, EIF5A, EMILIN1, ENPP1, EPCAM, EPHB6, ESR1, F13A1, F5, FASN, FBP1, FDFT1, FMOD, FN1, FOLR1, FOXD1, FTH1, GALNT12, GAS7, GCC2, GDF15,
GFPT1, GK, GLDC, GLRX, GLUL, GM2A, GNPDA1, GPNMB, GPR137B, GPX4, GREB1, GSTO1, GSTT2, HAL, HAMP, HBP1, HERPUD1, HEXB, HMGA1, HMGCR, HMGCS1, HMOX1, HOOK2, HPCAL1, HS2ST1,
HSD11B1, HSPA6, HTATIP2, ICAM1, IDH1, IFI30, IGF2BP3, IGF2R, IGFBP1, IGFBP2, IGFBP5, IGSF3, IL1R1, INHBA, INSIG1, IQGAP2, ISG20, ISLR, ITPR3, KDELR3, KLHL24, KRT19, KRT23, LAMP1, LBP,
LEF1, LGALS3, LHFPL2, LIMS1, MAGEA12, MAGEA3, MAGEA6, MAOB, MARCO, MBOAT7, MGLL, MGP, MLPH, MMD, MME, MMP7, MMP9, MRTFB, MS4A1, MSMO1, MT1F, MT1G, MT1H, MT1HL1, MT1M,
MTHFD2, NADK, NCOA3, NDP, NFAT5, NFIL3, NLRP2, NNMT, NPC1, NR1H3, NR2F6, NRGN, NUPR1, PARP2, PCK1, PCK2, PDE10A, PDE2A, PDGFRA, PDGFRL, PHGDH, PI4KA, PIKFYVE, PLA2G2A, PLCB1,
PLD3, PLIN2, PPBP, PRAME, PRKCZ, PROM1, PRSS21, PRSS8, PSAP, PSD3, PYGB, QPRT, RAB25, RAB29, RAD9A, RAP1GAP2, RBP4, RETREG2, RGS10, RGS2, S100P, SARAF, SCARB1, SCD, SCGB1D2,
SCGB2A2, SCN3A, SERPINA1, SERPINA3, SHMT2, SHTN1, SIDT2, SLC19A2, SLC2A10, SLC35A1, SLC67A1, SNAP23, SPRED2, SQLE, SQSTM1, SRD5A1, ST14, STK26, TDO2, TFPI, THBS2, THBS3, TLE1, TMED5, TMEM158,
TMEM41B, TMT1A, TMX4, TNFAIP8, TPD52L2, TPP1, TREM1, TRIB3, TSC22D1, TSC22D3, UAP1, UBR4, UGCG, UGT2B28, VAMP8, VNN1, WBP1L, WIF1, ZNF165
